Cns-Heart Source Dysfunction Huntington GSE58996 2
Mus musculus, Enrichr library RNAseq Automatic GEO Signatures Mouse

Study: GSE58996
Set type: genes differentially expressed between conditions of a GEO RNA-seq study

Up-regulated or higher (250):
Msln, Wee1, Wls, Slc2a13, Stxbp6, Ptprt, Angptl7, Erbb2, Kcnh2, Scara3, Slc38a4, Tent5b, Itih2, Bcl9, Lrrn4, Klhdc8b, Chn2, Col4a6, Nxf3, Pias3, Brsk1, Gucy1b1, Aatk, Adamtsl4, Gja4,
Pde1a, Osbpl5, Boc, Tmem198b, Adgra2, Numbl, Flrt2, Fosl1, Adcy5, Prss35, Palld, Rftn2, Stbd1, Chrd, Foxc2, Timp3, Rgmb, Arhgap6, Ncam1, Adora1, Spaca6, Mylk, Hs6st2, Pid1, S100a4,
C1qtnf7, Fzd1, Angptl2, Ccdc80, Emp2, Mfap2, Lima1, Nbl1, Prss23, Socs2, Gpm6a, Slc2a10, Pxylp1, Myof, Ankrd63, Myl9, Ndn, Tef, Icosl, Cybrd1, Rbm38, Dner, Zbtb42, Tnxb, Zcchc24,
Mrc2, Npnt, Plxdc2, Gm12695, Slc4a8, B4galt4, Ccn3, Gata5, Adamtsl1, Col11a1, Sulf1, Nfatc2, Per1, Tcaf1, Cnn1, Irag1, Niban1, AC152063.15, Ptprj, Sema3d, Fam107a, Fer1l6, Pcolce2, Pdgfrl, Slc26a3,
Pros1, Slc6a6, Gas1, Lmtk3, Lpar3, Anpep, Tgfbr3, Slc6a9, Scube3, Rsu1, Cpz, Gli2, Il34, Csrp2, Tpbg, Spns2, Spp1, AW551984, Pamr1, Scpep1, Amd2, Farp1, Ptk7, Fn1, Radil,
Adamts10, Ror2, Antxr1, Ncor2, Syde2, Nfasc, Pkhd1l1, Loxl3, Slit2, Bmp4, Qpct, Sgce, Upk1b, Col12a1, Nhsl3, Abi3bp, Nr1d2, Itga8, Gria4, Gap43, Zfp365, Fam131b, Hlf, Col14a1, Hs3st3a1,
Gdf2, Dzip1l, Fbln2, Ltbp3, Axl, Enpp3, Sec24d, Map3k6, Sema3c, Olfml2a, Grik5, Smpdl3b, Ddr1, Lingo1, Nptn, Dennd2a, Sema6c, Chrm3, Ildr2, Epyc, Ngef, Ccdc157, Adamtsl3, Tmod2, Htra4,
Slc7a2, Ctsk, Plekha4, Pirt, Cma1, Runx1t1, 1700025G04Rik, Fibin, Pls3, Lfng, Lrp1, Tmem98, Sh3d19, Tub, Pear1, Rgma, Rab7b, Gjc1, Cthrc1, Lamb3, LHFP, Ciart, Vsnl1, Thsd4, Septin8,
Dab2ip, Erln, Arhgap23, C1qtnf1, Armcx1, Zbtb7c, B3gnt9, Epha2, Kcne4, Mfap4, Dnm1, Gsn, Timp2, Zbtb16, Pde4c, Pla2g4a, Lrrn4cl, Dbp, Fgfr1, Apcdd1, Mmp2, Layn, Cpt1c, Marveld1, Ptgis,
Nfic, Smim5, Olfml1, Clec3b, Kcnab1, Fbxo10, Serpine1, Flna, Ccdc85a, Podn, Ccdc8, Tmem47, Vasn, Frmd4b, Tcf21, Thbs3, Fbln5, Azgp1, Dstn, Lratd1, Reck, Vwf, B3gnt8, Col16a1, Cys1

Down-regulated or lower (250):
Aamdc, AC168977.1, Acta1, Acyp1, Adam19, Adamts4, Adap1, Adh5, Adsl, Aen, Ak6, Amot, Amz2, Aox2, Ap1b1, Arfrp1, Arhgap9, Arpc5l, Arpp19, Aurkaip1, Bmal1, Brcc3, Bsg, Bud31, Cars1,
Cavin4, Ccl24, Ccnb1ip1, Cct4, Cdc34, Cdv3, Cenpp, Chid1, Ciao2a, Cln6, Cpne4, Csprs, Cst6, Dctpp1, Ddt, Ddx56, Denr, Dffa, Dhrs3, Dhx29, Dnajc11, Dnajc2, Doc2g, Dph5, Dtx4,
Edf1, Eif2b4, Eif2b5, Eif4e2, Elp6, Emc6, Emc9, Erfe, Esd, Exoc3, Eya1, Fam124b, Fam222a, Farp2, Fau, Fbxo40, Fhit, Ftsj3, Gapdh, Garin5a, Gcdh, Gfer, Glo1-ps, Gm10146, Gm10157,
Gm10288, Gm12070, Gm12182, Gm13222, Gm13224, Gm14494, Gm15191, Gm15427, Gm15433, GM20678, Gm29427, Gm3375, Gm3809, Gm7609, Gm9013, Gmps, Gnat1, Gnb3, Golga7b, Gpatch4, Grpel1, Grpel2, Gsto2, Gtf3a, Gtpbp4,
Guk1, Haus1, Hbs1l, Hdhd5, Hmga1b, Hspb8, Ift25, Isoc2a, Jmjd7, Kcnc1, Kif2a, Kremen1, Lage3, Leo1, Lrp11, Lsm12, Lsm3, Ltap1, Med29, Meig1, Metrn, Mettl1, Mettl23, Micos13, Mnd1,
Mocos, Mrm3, Mrpl11, Mrpl20, Mrpl24, Mrpl3, Mrpl30, Mrps15, Mrps16, Mrps18b, Mrps23, Mttp, Myot, Naa15, Naa40, Ndufa2, Nfil3, Nhp2, Nifk, Nmd3, Nme1, Nme4, Nop10, Npas2, Nsun2,
Nudt8, Nup62, Odc1, Ogdhl, Optn, Paqr4, Pcyt2, Pgap2, Pitx3, Plaa, Pmm2, Polb, Poln, Polr1d, Polr1h, Polr2g, Polr2j, Polr3g, Ppip5k1, Ppp1r11, Ppp1r3c, Prkab2, Prmt7, Prom2, Psma6,
Psmd12, Psmg1, Pstpip2, Pyroxd2, R3hcc1, Rap2c, Rars1, Rb1, Rcan1, Ripor2, Rmnd1, Rnpepl1, Rnps1-ps, Rorc, Rpl10a-ps1, Rpl21, Rpl32, Rplp0, Rps17, Rps6-ps4, Rrp12, Rsl1d1, Rsl24d1, Rslcan18, Rwdd4a,
Sclt1, Sephs2, Shmt1, Slc25a36, Slc28a2, Smap2, Snu13, Snupn, Snx5, Sp110-ps2, Sp140l1, Spast, Srp19, Ssu72, St8sia5, Stab2, Stx8, Tab3, Tdrkh, Thumpd3, Timm10, Timm23, Timm9, Tmem171, Tmem268,
Tmem37, Tmem74b, Tomm22, Tprn, Trappc6a, Trmt1, Tspan10, Ttc39c, Twf2, Txndc9, Txnl4a, Uba52, Uchl3, Uqcc6, Use1, Usp14, Utp11, Wdr12, Wdr18, Yif1a, Ypel2, Zc3h15, Zfp1003, Zfp980, Zswim7
